CPC006 HEPG2 6H-chaetocin-0.08
Homo sapiens, Enrichr library LINCS L1000 Chem Pert

Set type: genes differentially expressed after treatment with a drug or compound
Resource: https://clue.io/

Up-regulated or higher (55):
RSU1, CD81, EP300, ZWILCH, BAZ2A, ZWINT, FGFR3, ANKRD12, TG, REEP4, BAX, RREB1, ARL6IP4, DOCK9, ANKRD2, ZXDC, PTK2B, HSPH1, AURKA, PMP22, MACF1, RPA1, BASP1, KCNJ12, DICER1,
HSP90B1, ACO2, IGHM, PMPCA, ALDH18A1, ITGB3, CLDN7, ZXDB, CLEC11A, ALG8, CASKIN2, NPEPL1, WASHC3, HTR5A, PHGDH, CDC45, QKI, CLN3, TMEM258, MELK, KLHL21, PNLIPRP2, ITCH, CD320, RARB,
ST3GAL6, HHLA1, MVB12B, DPF2, TBC1D31

Down-regulated or lower (48):
ALOX5, AP3S2, ARHGDIA, ATP2B1, ATXN2L, AVEN, BLMH, BLTP2, BMAL1, CACNA1I, CARTPT, CASP1, CD44, CENPS, CHIC2, CPA2, CREBBP, DDB2, DRD1, ETF1, EXO5, FKBP4, FMO2, HESX1, HFE,
IPO7, KAT8, KCNA2, KIAA0509, MBD3, MIA2, NPAS2, NRAS, PHKG2, PLEKHH3, PPIL2, PTPRK, SMNDC1, STAT3, TRMT13, UGGT1, ZNF148, ZNF93, ZRSR2, ZSCAN12, ZSCAN16, ZYX, ZZEF1
